Erdafitinib _SW 1271
Homo sapiens, Harmonizome dataset Tahoe Therapeutics Tahoe 100M Perturbation Atlas

Erdafitinib perturbation in SW 1271 cell line (Tahoe Therapeutics)

Set type: drug perturbation
Association: gene-drug perturbation associations by differential expression of gene following drug perturbation
Measurement: gene expression by RNA-seq

Increased expression (100):
LDHA, GAPDH, HSP90AA1, BIRC3, SQSTM1, LOC112694756, HSP90AB1, VIM, ENO1, HSP90B1, MACF1, EIF1, ASPH, DST, HNRNPU, CD44, SET, NAP1L1, HIVEP2, DSCAM, PABPC1, RPS12, P4HA1, SMAD3, PGK1,
SPTAN1, TXNRD1, FNDC3B, HNRNPA2B1, WNK1, ZNF292, RPL9, RORA, RDX, KTN1, ITCH, RPL23, ERRFI1, JMJD1C, TXNIP, IPO7, PALM2AKAP2, ANGPTL4, RACK1, PKM, MATR3, MBNL2, NFAT5, ERO1A, RIOK3,
HSPA8, AKT3, CALM2, ESYT2, NDRG1, HNRNPA1, GOLGB1, YBX3, YWHAZ, ANXA2, KIF5B, MYH9, IGF2BP2, NUFIP2, RTN4, CSNK1A1, RPL37A, ANXA1, PNISR, NR4A3, CALR, CTNNB1, TPI1, HERC4, GSK3B,
TTC1, FMNL2, SEPTIN2, SYNE2, ERC2, AKAP13, TNIP1, BNIP3L, EZR, SLC38A2, RPS17, TTC3, CRIM1, RUNX1, RSF1, ARHGEF12, MYOF, ITGB1, EIF2S2, CDCP1, SRRM2, DDX5, ELL2, DPYD, ROCK2

Decreased expression (100):
- AGAP1 (ArfGAP with GTPase domain, ankyrin repeat and PH domain 1)
- TPT1 (tumor protein, translationally-controlled 1)
- OASL (2'-5'-oligoadenylate synthetase like)
- SIPA1L3 (signal induced proliferation associated 1 like 3)
- POTEF (POTE ankyrin domain family member F)
- PTMA (prothymosin alpha)
- HMGA2 (high mobility group AT-hook 2)
- ZC3HAV1 (zinc finger CCCH-type containing, antiviral 1)
- THSD4 (thrombospondin type 1 domain containing 4)
- CDH4 (cadherin 4)
- ST3GAL3 (ST3 beta-galactoside alpha-2,3-sialyltransferase 3)
- SCFD1 (sec1 family domain containing 1)
- DNER (delta/notch like EGF repeat containing)
- APBB2 (amyloid beta precursor protein binding family B member 2)
- IMMP2L (inner mitochondrial membrane peptidase subunit 2)
- DLG1 (discs large MAGUK scaffold protein 1)
- ATP2B1 (ATPase plasma membrane Ca2+ transporting 1)
- AOPEP (aminopeptidase O (putative))
- FOXO3 (forkhead box O3)
- PHLDB2 (pleckstrin homology like domain family B member 2)
- SRPK2 (SRSF protein kinase 2)
- BTBD9 (BTB domain containing 9)
- SH3KBP1 (SH3 domain containing kinase binding protein 1)
- TMEM181 (transmembrane protein 181)
- ARMH4 (armadillo like helical domain containing 4)
- MBD5 (methyl-CpG binding domain protein 5)
- SETD5 (SET domain containing 5)
- ATM (ATM serine/threonine kinase)
- RALY (RALY heterogeneous nuclear ribonucleoprotein)
- SLC25A37 (solute carrier family 25 member 37)
- POM121C (POM121 transmembrane nucleoporin C)
- IFI44 (interferon induced protein 44)
- MAPKAP1 (MAPK associated protein 1)
- TAF1D (TATA-box binding protein associated factor, RNA polymerase I subunit D)
- ANKMY1 (ankyrin repeat and MYND domain containing 1)
- E2F3 (E2F transcription factor 3)
- IGF2BP3 (insulin like growth factor 2 mRNA binding protein 3)
- GOLGA3 (golgin A3)
- MARCKS (myristoylated alanine rich protein kinase C substrate)
- HSPA5 (heat shock protein family A (Hsp70) member 5)
- CAMTA1 (calmodulin binding transcription activator 1)
- VCL (vinculin)
- CHSY1 (chondroitin sulfate synthase 1)
- FCHSD2 (FCH and double SH3 domains 2)
- ARHGEF28 (Rho guanine nucleotide exchange factor 28)
- NUP188 (nucleoporin 188)
- PTK2 (protein tyrosine kinase 2)
- XBP1 (X-box binding protein 1)
- CSTF3 (cleavage stimulation factor subunit 3)
- RMDN1 (regulator of microtubule dynamics 1)
- RAI14 (retinoic acid induced 14)
- RCOR1 (REST corepressor 1)
- PRH1 (proline rich protein HaeIII subfamily 1)
- ETV6 (ETS variant transcription factor 6)
- VDR (vitamin D receptor)
- UBA1 (ubiquitin like modifier activating enzyme 1)
- PACS1 (phosphofurin acidic cluster sorting protein 1)
- JAZF1 (JAZF zinc finger 1)
- POLR2A (RNA polymerase II subunit A)
- ATP10D (ATPase phospholipid transporting 10D (putative))
- PDE6D (phosphodiesterase 6D)
- CD2AP (CD2 associated protein)
- ENO2 (enolase 2)
- FBXW7 (F-box and WD repeat domain containing 7)
- SERINC3 (serine incorporator 3)
- SNX14 (sorting nexin 14)
- CDC73 (cell division cycle 73)
- ANKRD13C (ankyrin repeat domain 13C)
- SPRED1 (sprouty related EVH1 domain containing 1)
- CNKSR3 (CNKSR family member 3)
- LARP1 (La ribonucleoprotein 1, translational regulator)
- HM13 (histocompatibility minor 13)
- ANKRD11 (ankyrin repeat domain 11)
- LYRM4 (LYR motif containing 4)
- ATP2A2 (ATPase sarcoplasmic/endoplasmic reticulum Ca2+ transporting 2)
- NPEPPS (aminopeptidase puromycin sensitive)
- LRRC49 (leucine rich repeat containing 49)
- PRRC2B (proline rich coiled-coil 2B)
- TRAF3 (TNF receptor associated factor 3)
- KDM5C (lysine demethylase 5C)
- R3HDM1 (R3H domain containing 1)
- PLXNA3 (plexin A3)
- RAPH1 (Ras association (RalGDS/AF-6) and pleckstrin homology domains 1)
- NOL7 (nucleolar protein 7)
- BICRAL (BICRA like chromatin remodeling complex associated protein)
- FAF1 (Fas associated factor 1)
- KLHL7 (kelch like family member 7)
- SMC6 (structural maintenance of chromosomes 6)
- TCF25 (TCF25 ribosome quality control complex subunit)
- PARD3 (par-3 family cell polarity regulator)
- RPS6KA2 (ribosomal protein S6 kinase A2)
- ABHD3 (abhydrolase domain containing 3, phospholipase)
- GNB1 (G protein subunit beta 1)
- SLC20A1 (solute carrier family 20 member 1)
- ABCA10 (ATP binding cassette subfamily A member 10)
- PANX1 (pannexin 1)
- NEMF (nuclear export mediator factor)
- JAK1 (Janus kinase 1)
- TAOK3 (TAO kinase 3)
- BRAF (B-Raf proto-oncogene, serine/threonine kinase)
